Organism: Homo sapiens
Source: Enrichr library LINCS L1000 Chem Pert
Set type: genes differentially expressed after treatment with a drug or compound
Resource: https://clue.io/

Up-regulated or higher (20):
- ATF5 (activating transcription factor 5)
- ATP6V0E1 (ATPase H+ transporting V0 subunit e1)
- BCKDHB (branched chain keto acid dehydrogenase E1 subunit beta)
- CDH3 (cadherin 3)
- CEP76 (centrosomal protein 76)
- EPS8 (EGFR pathway substrate 8, signaling adaptor)
- GPD2 (glycerol-3-phosphate dehydrogenase 2)
- HAGH (hydroxyacylglutathione hydrolase)
- ITGB3 (integrin subunit beta 3)
- LMX1B (LIM homeobox transcription factor 1 beta)
- NFIB (nuclear factor I B)
- NPBWR2 (neuropeptides B and W receptor 2)
- NR2F6 (nuclear receptor subfamily 2 group F member 6)
- PMP22 (peripheral myelin protein 22)
- PMPCA (peptidase, mitochondrial processing subunit alpha)
- RAD50 (RAD50 double strand break repair protein)
- ST3GAL6 (ST3 beta-galactoside alpha-2,3-sialyltransferase 6)
- SYTL2 (synaptotagmin like 2)
- TAF1A (TATA-box binding protein associated factor, RNA polymerase I subunit A)
- ZNF10 (zinc finger protein 10)

Down-regulated or lower (28):
ARHGAP35, ARPP19, ASIC2, ASMT, BEX4, CCL17, CD164, CEACAM5, CTDP1, CTDSP1, CXCR3, DHRS2, DOCK6, DPYD, ELK1, FLAD1, GABRA4, KDSR, LYRM1, PLSCR4, PLXDC1, PRB1, PSMC6, PTK2B, PVRIG,
RNASEH2A, SLC30A10, ZWILCH

Gene set: CPC006 HA1E 24H-losartan potassium-160.0
